Organism: Homo sapiens
Source: KnockTF
Method: differential expression after knockdown or knockout of a transcription factor or cofactor; direction is not given

Most changed genes, in the source's order (500):
EEF1A1, STAT4, RPS12, RPL24, GATA1, RPS16, RPS25, S100A5, LINC03122, SSX7, RPLP2, SOSTDC1, RPL27, RPS3, RPL18A, ABI3BP, RPS10, RPL38, D2HGDH, ATP10D, TMSB10, SOX15, OAZ1, RPL35A, RPL39,
SLC25A34, RPS6KA1, DUSP1, H1-3, ZKSCAN3, RPS11, RPL19, RPL12, TMPRSS2, DMRTA2, TBX10, DNAJB7, STK11IP, TSPAN8, STIM2, UBB, RACK1, TUBA1C, COX7C, H4C3, TMEM143, HBB, EEF1G, H2AZ1, CARD6,
RPS17, EGF, TPT1, LGALS1, PPP1R15A, SETD7, ATP7A, CD300LB, TUBA1B, MT2A, ITPR3, GPR137C, CRH, KRTAP1-3, EIF1, TXNDC11, FMO4, RPL27A, CHSY3, RPL6, SATB1, PIEZO2, H4C16, PHLDA1, GGT3P,
JUND, HSPA8, RPL35, MTCH1, C2, EIF3E, HINT1, POLR1F, ENO1, ANXA1, LOC145837, NDUFA1, TMEM132D, TFPI2, NDUFB8, TSPAN16, SEMA6C, RPL18, RPL3, MYL6, TXN, DYNLT2, SETD6, SYNPR, TSSK3,
SNRPG, CHCHD2, RPS2, H2BW2, DPF3, LEAP2, PPA1, FSCN3, LDHA, UQCRQ, SEC61B, H2BC3, EIF4A2, ACTB, LOC283914, ERRFI1, PTBP1, ZNF154, ARHGEF6, ZFP30, LCE3B, TBCA, SPATA22, SPATA21, KIN,
ZXDB, COX7A2, GLYCTK, ZNF770, ZBTB45, NOL7, TTTY3, RPL30, RPL10A, SNRPD3, ANP32B, EPHX1, PPP1R14B, TFCP2L1, ZNF804A, ALKBH4, SEC14L4, RPL26, RPL11, ODC1, NBEAP1, GLO1, GLDN, ANXA2, RPS5,
SNORA62, SELENOM, CSF2, RXFP3, CLDN11, ATP4A, TMEM61, SCTR, MAT2A, RPL36AL, CDC37, MT1A, MMP1, SRPX2, ARAF, EBNA1BP2, COX6B1, APOBEC4, COLGALT1, SNORD101, CNBP, RPS27A, AGO4, RPS18, INPP4A,
RPS24, COX17, KIF3A, CLIC1, PFN1, RPL5, SPANXA2, NFIX, IER3, LSM7, TFRC, NPC2, RPL17, DDX21, COX8A, NACA, RPS29, DOC2B, FAM50A, TMEM158, EIF4G3, KIF19, DIMT1, KRT17, ELOVL3,
LMX1B, S100A10, EMP3, SS18L2, TARDBP, CD81, ZEB2, ARFGAP2, DKC1, DARS1, ARPC3, DYNLL1, ACTG1, CAMLG, RPS19, MYC, RPS20, JUN, LASP1, VIM, ENTPD5, ANXA5, SUMO3, IFITM3, CISD1,
RPS21, DNAJA1, SOX18, FLNB, PRDX5, DAD1, PEA15, TXNDC17, GSTO1, BAGE2, ZFP36L2, DUSP5, RPS23, SS18L1, ZNF227, IFT56, TMEM147, GLTP, GDPD2, RPS27, RPS14, CNDP2, SAMD10, REXO2, PSMB6,
KCNA3, NDUFB5, MIF, CXCL8, MSN, DAND5, GFOD2, CEBPB, SGMS1, NDUFS5, RPL31, CALM2, POLE4, PRNP, CSNK2B, DNAJB11, NPM3, IQUB, PSMB7, SLC30A10, KHDRBS1, WNK3, EFCAB3, RPL7L1, CP,
AP2S1, EXOC5, RPLP1, HOXC4, LSM4, FTL, ATIC, JTB, ATP6V1G3, YWHAH, PSMA5, RPS6KA2, RPS13, CALM1, SNX9, KRTAP12-2, MRPL33, EIF4A1, CCDC85B, KLHL10, YTHDF3, TPI1, BCAP31, SNORD42A, SFT2D1,
LMTK3, COXFA4, MT1X, SPNS3, PSMB3, KCTD15, KRT81, COX6C, CDCP2, SHMT2, STAC3, MRPS30, ETS1, SPEM1, GPR108, SPANXB1, POLR2H, CIB1, KRT5, ZNF648, CPXM1, MRFAP1, GHITM, UGT1A8, PCMT1,
SPOCK1, AMY1C, ACTR2, CCDC51, RWDD3, PSMC1, NDUFS8, RPL15, TGFB1, HMX2, UBA52, GNB1, LOC729603, GDAP1L1, AHCY, GPR119, H3-3A, CDKL1, PDHB, ZNF804B, ZP4, METTL5, PSMA6, ITGB3BP, GTPBP4,
UCHL3, TAF8, BASP1, LGI3, SSTR1, XRCC1, CYBA, PCBP1, AMOT, VIPR2, TCTA, TIMM10, RPAIN, TEX9, GFER, ST7-AS2, SPRYD4, COPS5, WFDC13, PRDX1, RPS15A, CARS2, SPCS1, DNAJC8, LGR5,
HEXB, SUZ12, NXT1, RPS9, COL6A1, LOC399744, TARS1, TMEM14C, IFITM2, MAPRE1, JPH3, LRRFIP1, SF3B4, PIGY, MRPL36, PRDX4, CCND3, AARS1, ANKRD27, RPL9, GNPDA1, RPL23, GSPT1, UBE2M, RAB8A,
CARM1, MRPS6, TNFRSF4, ARL2, SERF2, MDH2, TNP2, RPP21, AMIGO3, DPY19L2, NEDD8, FSTL5, NDUFA11, RAB10, RAD23A, RPS3A, SLC6A5, COX5A, LDLR, ARL11, ENY2, HDAC2, TRAPPC4, IGF2BP2, PCNP,
ETFA, IL1A, TRIB1, BOP1, SLC75A1, ALDH9A1, MRPL14, PRDX6, ADGRB3, PELO, TAC1, TOMM34, SURF1, COL9A2, CHRM4, DNAH11, ATOX1, H2BW1, TBXAS1, YARS1, ACTN1, IL36B, CAP1, DCUN1D5, ZNF33B,
NCOA4, CLNS1A, AQP8, DUSP19, ARX, MRPS10, FLVCR2, NDUFAB1, HACD1, NIP7, PSMD14, NDUFA12, ZNG1F, COX6A1, SDHB, SLC22A14, PCID2, ZNF175, PDCD6, TMED4, BRI3, HSD17B7, RPS15, UBTD2, BCYRN1,
LSM1, HSP90B1, HSP90AB1, TMEM59, ATXN8OS, SNRPF, RPL29, BCL2L1, PUM3, BNIP3, MRPL17, SLC22A13, NDUFB2, ARID3C, PRDX3, SF3B6, PABPC1, TUBB, ANKRD26, BTF3, LEPROTL1, PLAT, TEKT1, ESM1, GPR148

Perturbed factor: SP1 (DataSet_03_250)
